Organism: Homo sapiens
Source: Enrichr library LINCS L1000 Chem Pert
Set type: genes differentially expressed after treatment with a drug or compound
Resource: https://clue.io/

Up-regulated or higher (96):
CBLB, TXNIP, CERS6, CEACAM6, R3HDM2, FUCA1, AMACR, ZKSCAN1, PLCB4, EFNA1, WNT5A, MAST2, MVP, ORAI3, TPP1, BCL2L13, GLUL, PIK3R1, ATP9A, CES1, TOX3, CDKN1C, DHX40, IDS, CHN1,
PDZK1IP1, DUSP10, QPRT, LCN2, AMDHD2, SERINC3, IRF9, HLA-C, SLC44A4, PROM1, PCMTD2, SYT17, PIK3R3, SAT1, GPATCH8, ZBTB18, ERBB2, ABAT, AOC1, KLHL24, OLFM4, CTSA, CEBPA, CEACAM5, SESN1,
DDX17, CALCOCO1, MAF, MKRN1, TUBA1A, HLA-DQA1, YPEL5, ERBB3, BAZ2B, SOX4, MTSS1, TNFSF10, IRS2, WDTC1, PIK3C2B, PBXIP1, HBP1, HSPB1, FOXO4, QPCT, TSPAN13, TMC5, PIK3IP1, MME, HLA-B,
HSD17B11, SGK1, IDH1, FOXO3, F13A1, BIK, SMPDL3A, CYB5R1, UCP2, LYZ, HMOX1, FCGBP, SEMA5A, BEX1, SCGB1A1, APOD, CDK19, SERPINA1, POR, SH3BGRL, WFDC2

Down-regulated or lower (99):
MAD2L1 TFRC MRPL3 MRTO4 HSPA8 FABP5 FEN1 HOPX PRMT1 MRPL12 DDX21 GATA3 NOP56 MCM4 NPM1 UPP1 TRIP13 CSRP1 PYCR1 ELOVL6 CDC20 COTL1 CD320 HSPD1 ODC1
PAICS RRM2 HSP90AA1 PCNA TYMS SCGB1D2 FKBP11 GRWD1 SRSF2 DKK1 NPM3 UBE2S SUV39H1 EREG LCK GCH1 MYC GINS2 BOP1 FSCN1 NUP85 DNAJC9 MELK CYCS COL5A1
GTF2A2 CDC6 KCTD12 SRP72 RIOX2 EIF1AX FST PHLDA2 LPAR1 RFC3 PPAT DTL CRISPLD2 ABCE1 POLE2 CDK1 PCLAF CXCL12 UBE2C BIRC5 PHLDA1 KLK10 PUS7 LTF ENO1
SRM SLC35F2 EFEMP1 NPY1R IPO5 RAN ALDOA SLC7A1 IER3 NME1 ASNS POLR3G RRS1 NOLC1 MCM3 INPP1 CCT2 NOP16 C1QBP PUM3 SCGB2A2 ITGB5 HPRT1 FOSL1

Gene list: LJP009 HT29 24H-PD-0325901-3.33
